Set: C3orf38
Species: Homo sapiens
Database: Harmonizome dataset CM4AI KOLF21J CRISPRi Gene Perturbation Atlas
Description: chromosome 3 open reading frame 38.  (NCBI Entrez Gene Database, 285237)
Set type: gene perturbation
Association: gene-gene perturbation associations by differential expression of gene A following perturbation of gene B
Measurement: gene expression by RNA-seq

Increased expression (231):
RSPH6A, CABS1, NME8, UCP3, CSTL1, OLFM4, HCRTR2, TRIM74, NRROS, CYP4F12, SFTPB, MRPL53, RUNDC3B, PGBDF, SLC16A11, TMEM176B, ADRB2, GFRA3, PON1, FOXA1, SLC35G6, WNT3A, SOX18, SERPINE3, BHLHE40,
DRP2, CD68, EBI3, SAXO3, MEIG1, RHOV, ACADL, NPC1L1, IRX1, SGK2, ICAM4, DKK2, TWIST1, HRG, SGCG, HLA-DRB5, ATOH8, ACOT12, PTGS2, TMC2, CYP27B1, CSNK2A3, MPP4, CHRNA10, EMC2,
GALNT9, ZC3H11C, ELFN2, ROPN1B, PROP1, CAPN9, VN1R1, PDF, CEACAM8, SLC2A5, DOK7, TSPAN8, NIBAN3, TMEM275, SMIM38, RPS21-DT, REELD1, CIMIP3, CIMAP1B, C20orf204, LHFPL7, GARIN1A, ELOA2, CCDC163, CCDC198,
CNTN6, ROPN1, MMD2, FER1L6, UPK3B, CD6, NOTO, SPOCK2, SLC5A7, WDR87, SIGLECL1, PI15, SLC46A2, LOC390937, IZUMO4, OASL, PNPLA1, TRIP13, STPG2, IL1R2, EXOC3L1, TMEM179, NPFF, SLC12A1, PGC,
VSX2, IGFL3, LPO, MCCD1, PABPN1L, HLA-DOB, MRLN, KCNK7, MYF6, CLEC18C, NPIPB15, SLCO2B1, CEL, PLCL1, DES, TPPP2, AGAP2, SIGLEC15, PRPH2, HSPB9, CST7, FAM168B, RSPH10B, RANBP3L, GABRR1,
CYS1, CDH19, HKDC1, CATIP, PTDSS1, TPSB2, WFDC6, KLHL41, EGR2, GLOD5, ANKRD61, CXCR6, HEG1, TAGAP, PRSS50, PRTN3, CD8A, GRAPL, TMPRSS12, TEX38, TMEM255A, IFNK, ZNF831, NPM2, TGM2,
FCER1G, KCNK15, AZU1, FOXS1, CFB, OR4M2, ZNF396, PLCH2, GBX2, DMTN, KMO, AKR7A3, IGSF10, PHGR1, LPAR5, NOTCH4, SCN3B, SERPINB2, POTEI, HHIPL2, C20orf96, GLT6D1, CYP2C19, KCNJ16, CLPSL1,
PTGDS, CCM2L, FADS1, MBNL1, PCGF6, SIVA1, COLEC11, POMGNT2, SDHC, INSL6, LRRC36, SLC27A5, LSM4, P2RY14, SLC24A1, CPNE9, STX18, MARCKSL1, RASL11B, TMEM43, ANKRD42, LMTK2, EOLA1, AP3S2, CYGB,
ZNF441, PHF7, ZFPM1, PSMD10, TRPM4, DNAH6, POM121, FNDC11, GPKOW, CEP44, TMEM182, WDR13, LPCAT4, PPP2CB, EDNRA, GPR39, ROR2, MRPL4, CCZ1B, PSMG2, CAPZB, RPAP3, PIN1, GLE1, CLDND2,
SMAD3, AASDH, SOCS2, MRPS28, PDPK1, FAM171B

Decreased expression (105):
- MS4A12 (membrane spanning 4-domains A12)
- DACT3 (dishevelled binding antagonist of beta catenin 3)
- TSNAXIP1 (translin associated factor X interacting protein 1)
- SYPL1 (synaptophysin like 1)
- PHF24 (PHD finger protein 24)
- NAGS (N-acetylglutamate synthase)
- MISP3 (MISP family member 3)
- SULT1A3 (sulfotransferase family 1A member 3)
- ITM2B (integral membrane protein 2B)
- EPHX4 (epoxide hydrolase 4)
- MMACHC (metabolism of cobalamin associated C)
- CYP1B1 (cytochrome P450 family 1 subfamily B member 1)
- TP53INP2 (tumor protein p53 inducible nuclear protein 2)
- SCAMP3 (secretory carrier membrane protein 3)
- HEPHL1 (hephaestin like 1)
- OPN1SW (opsin 1, short wave sensitive)
- S100A2 (S100 calcium binding protein A2)
- TRAM1L1 (translocation associated membrane protein 1 like 1)
- STARD5 (StAR related lipid transfer domain containing 5)
- JPH2 (junctophilin 2)
- TMEM217 (transmembrane protein 217)
- ZNF17 (zinc finger protein 17)
- BARX1 (BARX homeobox 1)
- UBXN10 (UBX domain protein 10)
- GNMT (glycine N-methyltransferase)
- RNF227 (ring finger protein 227)
- CFAP126 (cilia and flagella associated protein 126)
- C1orf202 (chromosome 1 open reading frame 202)
- NAT2 (N-acetyltransferase 2)
- H4C13 (H4 clustered histone 13)
- ZNG1F (Zn regulated GTPase metalloprotein activator 1F)
- SYNGR4 (synaptogyrin 4)
- CHST9 (carbohydrate sulfotransferase 9)
- ENTPD2 (ectonucleoside triphosphate diphosphohydrolase 2)
- DGAT2L6 (diacylglycerol O-acyltransferase 2 like 6)
- PPARG (peroxisome proliferator activated receptor gamma)
- SRSF2 (serine and arginine rich splicing factor 2)
- CFAP47 (cilia and flagella associated protein 47)
- CALHM6 (calcium homeostasis modulator family member 6)
- LRRIQ3 (leucine rich repeats and IQ motif containing 3)
- SH2B1 (SH2B adaptor protein 1)
- BBS12 (Bardet-Biedl syndrome 12)
- PSMB9 (proteasome 20S subunit beta 9)
- ZNF33A (zinc finger protein 33A)
- EPHA4 (EPH receptor A4)
- METTL9 (methyltransferase 9, His-X-His N1(pi)-histidine)
- GNB3 (G protein subunit beta 3)
- CSMD1 (CUB and Sushi multiple domains 1)
- IL20RA (interleukin 20 receptor subunit alpha)
- CREBZF (CREB/ATF bZIP transcription factor)
- ORC6 (origin recognition complex subunit 6)
- NAT1 (N-acetyltransferase 1)
- PPARD (peroxisome proliferator activated receptor delta)
- LRRIQ1 (leucine rich repeats and IQ motif containing 1)
- SNX16 (sorting nexin 16)
- LRP2BP (LRP2 binding protein)
- EIF5 (eukaryotic translation initiation factor 5)
- RIOK1 (RIO kinase 1)
- TCAF1 (TRPM8 channel associated factor 1)
- OIP5 (Opa interacting protein 5)
- ZCCHC2 (zinc finger CCHC-type containing 2)
- SLC25A15 (solute carrier family 25 member 15)
- MAP3K13 (mitogen-activated protein kinase kinase kinase 13)
- CISD1 (CDGSH iron sulfur domain 1)
- ABHD2 (abhydrolase domain containing 2, acylglycerol lipase)
- AGPAT5 (1-acylglycerol-3-phosphate O-acyltransferase 5)
- EHD3 (EH domain containing 3)
- PUS7L (pseudouridine synthase 7 like)
- APOOL (apolipoprotein O like)
- FAXC (failed axon connections homolog, metaxin like GST domain containing)
- TSSK3 (testis specific serine kinase 3)
- ALX1 (ALX homeobox 1)
- DCAF12 (DDB1 and CUL4 associated factor 12)
- VBP1 (VHL binding protein 1)
- TRAM1 (translocation associated membrane protein 1)
- SHISA9 (shisa family member 9)
- MEGF10-DT (MEGF10 divergent transcript)
- MCRIP2 (MAPK regulated corepressor interacting protein 2)
- C1orf54 (chromosome 1 open reading frame 54)
- STK10 (serine/threonine kinase 10)
- NHERF1 (NHERF family PDZ scaffold protein 1)
- SLC35C1 (solute carrier family 35 member C1)
- CCDC97 (coiled-coil domain containing 97)
- SH3BGRL (SH3 domain binding glutamate rich protein like)
- SYT13 (synaptotagmin 13)
- MRPL27 (mitochondrial ribosomal protein L27)
- IGSF6 (immunoglobulin superfamily member 6)
- SLC15A2 (solute carrier family 15 member 2)
- PHLDA1 (pleckstrin homology like domain family A member 1)
- TMEM260 (transmembrane protein 260)
- CA2 (carbonic anhydrase 2)
- TAF1B (TATA-box binding protein associated factor, RNA polymerase I subunit B)
- CDH24 (cadherin 24)
- AMFR (autocrine motility factor receptor)
- NCBP3 (nuclear cap binding subunit 3)
- C6orf136 (chromosome 6 open reading frame 136)
- VOPP1 (VOPP1 WW domain binding protein)
- MTCH2 (mitochondrial carrier 2)
- ANO4 (anoctamin 4)
- TGS1 (trimethylguanosine synthase 1)
- ARFGAP1 (ARF GTPase activating protein 1)
- ATP5PO (ATP synthase peripheral stalk subunit OSCP)
- ACTR10 (actin related protein 10)
- NTPCR (nucleoside-triphosphatase, cancer-related)
- H2BC17 (H2B clustered histone 17)
